# TTC9C

Organism: Homo sapiens
Source: CM4AI KOLF21J CRISPRi Gene Perturbation Atlas, Harmonizome

Up-regulated genes (218):
ZNF227, DNAH12, PDZRN4, CAPN9, GPR150, HTR4, ONECUT1, MTMR12, TMIGD3, GCNT3, C2orf80, ARMCX5-GPRASP2, FGF16, CAMK2B, TMEM86B, TMEM275, RUNDC1, MEI1, COL22A1, FGF8, CIMAP2, ATP4B, MBD5, MT3, ORM2,
FBXO33, HSPA2, GPRC5D, CD22, KLHL12, GPR68, KLRF1, SIX1, CERKL, LLGL1, DOCK11, CCDC70, TDRD10, GMFG, MPL, NCMAP, FAM81B, MEFV, VIT, ZACN, RRP9, ADRA2A, GBP6, SLC17A3, MUC20,
ALPK2, TYSND1, C8G, CAMK2N1, IL1A, P2RY13, ATP1A4, PTGIR, DNTT, TFAP2B, NPPA, PPP4R3A, ZNF80, PCDHB16, BCL2A1, PROK1, PSMA8, BAIAP3, NACA2, TEKTL1, PCDHGA9, FOXC1, TP53I11, DES, SAMD11,
KRT15, KIAA0319L, TNNT3, AKR7L, RNF11, RHEX, SP7, SLC46A1, WDR31, PLCD4, SVOP, NOTCH2NLR, TMPRSS11F, C6orf89, PRR4, CYSLTR1, PROB1, FGF10, TMEM70, TRPM8, STING1, RFPL3, GC, FOXD1, GSDMA,
THSD8, GOLGA8M, RNF167, GJC2, GJA3, GNLY, ZNF835, HNF1A, SLC22A10, FBXO39, MTNR1B, UBE2L5, NKPD1, DNAJB13, MFAP5, ITGA2, CARD16, LRRC24, NRN1, HBA1, DPYSL3, SPI1, AGMAT, SLC37A2, CA4,
ELMOD1, ST6GALNAC1, ENTPD8, MEIOSIN, SLC28A3, AP3D1, LCN12, IGSF23, SPAG6, LGSN, CD53, KANK2, GNGT2, FHOD1, CDKN2A, PGA5, PRH2, CEP76, AJM1, KIFC1, NR4A3, FAM43B, CFAP119, PSKH2, GLIPR1L2,
IGIP, DSPP, TUT1, TDRKH, MAGIX, CLEC5A, CFB, SLC75A1, TRA2B, SSTR1, C2orf78, LHFPL7, CHRM1, SMIM5, USP39, RNF183, SLC5A11, IL31RA, CFAP65, IFNE, GFRAL, SUN3, CHSY3, GFUS, KIF2B,
LANCL3, ITGB7, ADPRH, SCN10A, KYNU, FOXR1, PDCD1LG2, POU3F2, LRTM3, PKD1L1, KDELR2, H4C14, ZNF726, XAF1, OR2A5, KCNJ10, PSORS1C1, ANKRD34A, GAGE10, CD300LG, TCAP, SSTR5, TACR2, PTGER1, SPSB4,
NLRP3, TENT5D, GPR55, LOC107986837, H2BK1, MAGEA12, ZNF583, ALDH8A1, F2RL2, RASA3, C11orf87, OLFM2, CELSR2, ATP2B2, CCDC27, ZMYND12, SIPA1L3, ADH7
